BRD-K03662481
Homo sapiens, Harmonizome dataset LINCS L1000 CMAP Chemical Perturbation Consensus Signatures

Set type: small molecule perturbation
Association: gene-small molecule associations by differential expression of gene following small molecule perturbation
Measurement: gene expression by L1000 assay

Increased expression (331):
CFL1, RPS23, GDPD2, GDPD3, ADAMTS13, ERC2, TREML2, INSL5, AQP2, SLC5A2, NECAB2, ARSF, TTYH1, SIGLEC5, MAD2L1BP, OR1F2P, OBSCN, CCK, DNAJA4, VAPB, ASIC4, NHLH1, GRM2, TRIM25, CA4,
PSKH1, TMSB10, PLP1, CYP46A1, PPIA, AMD1, DUSP9, PRSS3, LSR, BMP8A, ITPKA, KRT83, CXCR2, STAT3, RHO, ADGRA3, S100G, PCDHB3, CRYBB1, IGF2-AS, EDN3, DOC2A, CEBPE, REM1, MEPE,
FCMR, AAMP, IL1R2, CCDC33, ACOT11, SLC26A1, GPD1, CAMKV, ATXN7L3B, HPCAL4, IFNB1, CRYBB2, GJC2, SYT5, EPN1, IL1B, NHERF4, GIPR, GET1, GBX1, TOM1L2, ATP6V0B, PRR34, GRIK5, ROPN1B,
ACACB, GNAI2, CCNC, LMTK1, SQOR, PYY, MAP2, APOL5, RUBCNL, CTRB2, EFNA3, SERF2, GPR173, MS4A12, NOTCH4, CLDN15, ARHGEF18, MYOM2, TXNL4A, OSBPL2, CDC6, BTNL8, GGTLC2, HOXD10, MORN1,
PNPLA2, EXO1, RLBP1, BRME1, RNF126, RTL8C, GFUS, SATB2, CRYAA, RPS6KB2, NKX2-5, DNTT, KRT10, PDGFB, SLC8B1, EMC8, BAK1, CD177, FGF6, HSPBAP1, MCUB, CYP27B1, R3HDM4, SAMD4B, LRRC19,
PKLR, TEX10, INHA, DSCAM, GCG, HNF1A, CHIC2, INKA2, KLF6, SLC17A6, SLC22A8, PRRG3, RASGRP2, FOXG1, E2F1, KIAA0513, KCNF1, SEMA4G, AQP7, MOCS2, PTH1R, SPATA2L, RASAL1, RPL23A, CD5,
IGFLR1, AGAP2, BAHD1, PSMA7, CHAF1B, RAD9A, LINS1, RASL10A, OAZ1, PRDX6, PDPK1, CLDN17, TPSG1, KHDRBS2, ENOSF1, COL17A1, RFPL1S, CGRRF1, ADM2, SLC6A7, SLC30A3, PDCD1, INE1, GRK1, ACTN2,
CTDSP2, PFKFB4, FABP7, FKBP6, U2AF1, RECQL5, CFAP70, LLGL2, CPNE6, OPRL1, UBE2E3, LY6H, LOXL3, SMC4, MT1M, HRH2, CLDN6, GIPC1, DIDO1, VGLL1, FER, CHRNA2, CA7, MT1G, ZNF189,
OVOL1, LILRA3, NMB, SEPTIN10, CWH43, PSORS1C2, PPP1CA, ELAVL2, DNAAF8, POLR2J, WNT6, MT1F, B3GNT3, LHX3, MAPT, PCBP3, PSME3IP1, NMRK2, GPR37, TMEM38B, UBE2J1, NUDT11, ATP8B3, MOSPD3, SDF4,
MAFG, ANXA5, BCAS2, PILRA, MXD1, SMOX, LSM14B, PUS3, AQP3, HOXA4, MAGEH1, SPCS3, SNCB, ZNF696, CCT8L2, RAB5IF, EIF3J, PPP1R1A, TCF21, DNAJC1, DHDDS, NOS3, CPM, ZNF835, MRPS18A,
NSG1, ANKRD2, ARL14, WDR76, PTPRO, MBOAT7, EPS8L3, HOXD9, NPAS1, DHRS9, OAZ2, TAF1C, CENPQ, SLC17A7, CFLAR, DNAH17, NXPH4, MAGEL2, TFG, CDKN1C, PNMA3, DNASE1L2, KDM4B, PCDHGA9, TULP1,
TREX2, KCNN1, ATP6V0C, PPY, VILL, TUSC2, MYDGF, ARPC5L, MED9, SPINT3, PSD, PRDM11, ARHGDIG, SYNDIG1, SLC25A22, SCG5, GIT1, AKIRIN1, FAM153A, KIFC3, SH3YL1, CDC42EP2, KCNA2, CCNH, CLCN2,
GUCA2A, ATP5MC3, UNG, MIS12, FUT3, ADCY2, MUC2, ULBP2, CRYBA4, KMT2D, ZIM2, ZBTB7B, ARTN, CCNP, WWTR1, CAMK2A, MARCHF3, CENPO, SH3BP1, COA7, CELA2A, SHANK1, COX5A, RNASET2, DGAT1,
ASRGL1, HIBCH, FCGRT, FRAS1, HCK, EXOSC9

Decreased expression (266):
PLCB4, FOXI1, KLHL3, NPVF, ADARB1, MN1, RRAGB, GABRA6, IL3, ZIC4, DDB2, GNG13, LINC00588, RACGAP1, RSF1, TNFRSF9, NYNRIN, DESI1, H2BC14, DENND4A, DCAF1, SLAMF1, PTEN, PARVB, CLTA,
LY75, RASSF9, SULF1, DOCK9, HOXC10, UXT, LAMP3, SIX2, OXCT1, SIX1, SNTB1, CGA, SCCPDH, ABCB7, ATP6V0A4, BTG4, HLA-F-AS1, LTBP2, INTS9, LRCH1, FMO3, RGS9, FYCO1, TSC1, EN2,
RELN, M6PR, LAG3, AGMAT, DDX1, RSAD1, DNAJC28, TTLL1, SMURF1, HDAC6, LRP5L, FAT2, PDS5A, GOLGA1, WSCD2, LGALS13, ZNF318, NEK9, CYP3A4, LINC01278, MAF, HMGB3, CCR2, MID1, ZNF532,
ZDHHC3, NSUN7, CACNA2D2, STS, SEC31B, SERTAD3, SMAD7, MRE11, NEK1, POMZP3, PFKM, PKD1, SFTPB, SMARCAL1, NONO, KDM3B, SLCO1B3, BPIFA1, STX17, CRTAC1, OPA1, WDR59, TSBP1, TFCP2, CCDC25,
SLC34A2, KCND1, FAM114A1, PDE1A, CEACAM6, MED4, RFX7, HLTF, RPAP3, PLA1A, CXCL10, COL21A1, TECTA, S100PBP, BDH1, DGLUCY, C2CD3, FAM168A, EXOSC10, POMT1, TRPV1, ZNHIT6, RNLS, SPAG6, MRPL48,
ABCB6, GALNT7, CAMKK2, PLP2, PPFIBP2, DUSP10, H2BC15, MARK1, H2BC3, ZNF254, LETMD1, CFAP68, SAMM50, WFDC2, CLCA2, UBAC1, PPFIBP1, NACC2, FBXW10B, PPFIA4, KBTBD4, CABYR, HOXB2, FAM193B, NAGA,
MMRN1, VIPAS39, CYP2R1, TPCN1, LATS1, ASXL1, SCRN3, P4HTM, CALCOCO1, LBH, ARL6IP5, KIF4A, TRMT1L, PAX8, IL15, ACAD8, SLC9A7, AMOT, JADE1, ZMYM2, NTS, RCAN2, GRM1, STAT4, ESR1,
NID2, GMPR2, THAP12, GABRG3, SH2B1, COL8A2, IQCH, KDM4D, MEOX2, SCARA3, RBFOX2, RUNX2, SMUG1, CDR1, TNF, KIF2C, SUPT16H, GTF2F2, RBMY2FP, TNFSF15, CNGB3, DDHD2, SACM1L, BTC, BUB1,
RBCK1, PLA2G4C, SPP2, CISH, UVRAG, TENM4, CEACAM5, CRNKL1, RAB26, CFHR2, SYNE1, ITGAV, TRIM48, ADH1A, ZNF214, CTPS2, ORAI3, PLAAT4, CBX1, NRXN3, IQSEC1, FCHSD2, CRTAM, KIAA0930, SUOX,
ARAP1, EXOSC7, RIMBP2, PEF1, MCTP1, DIAPH3, ULK4, SIX3, SLC10A1, ANKMY1, PSG1, ASIC1, EVC, EPS15, LSM14A, HNRNPA1, CLIP1, SORL1, SRSF11, AP2B1, SMC3, LUC7L3, ST6GALNAC2, F7, TM9SF4,
CYP2C8, ZNF81, SQSTM1, THSD4, AGTR1, LY6G5C, EVI5, LEPR, VGLL3, ZFYVE26, MRPS15, WIPF1, CRTC3, OLFML1, PHKA2, CEP295
